Organism: Homo sapiens
Source: Enrichr library RNAseq Automatic GEO Signatures Human
Set type: genes differentially expressed between conditions of a GEO RNA-seq study

Up-regulated or higher (250):
AADAT, ABCA12, ACE, ACTN1, ACTR1B, ADAMTS8, ADORA2B, AGRN, AKAP1, AOC1, APOC1, ARHGDIB, ARHGEF18, ARL4D, ARNT2, ASCC3, ATMIN, ATP10A, ATR, BAIAP2L1, BASP1, BCL2L11, BIN2, CAPN15, CCDC107,
CCDC86, CCNE1, CDR2, CEP250, CFAP119, CHAF1B, CLDN19, COL18A1, COL27A1, CPE, CPVL, CRABP2, CSTB, DACT1, DCAF13, DCD, DCXR, DDAH1, DIO2, EEIG1, EFHD2, EIF2AK2, ENDOG, EPRS1, EPSTI1,
ERRFI1, ESYT3, ETNK2, EVC, EXTL3, FAM174B, FANCB, FASN, FAT2, FN1, FSD1, FTSJ3, GABRA2, GALNT3, GALNT7, GBP1, GCH1, GCNT1, GCSH, GFRA2, GMDS, GNPTAB, GPR176, GSTM1, GYS1,
H4C14, HDHD5, HEATR5A, HLA-DQB1, HS6ST1, HSPA2, HSPH1, HUNK, IBTK, IFI35, IFI44L, IFNLR1, IGFBP5, IGSF8, IL17D, IL17RA, IMP4, INAVA, INHA, IRAK1, ISG15, ISM2, ITIH4, JPT1, KDELR3,
KLHL17, KLHL25, KLHL7, LA16C-431H6.6, LAIR2, LASP1, LAYN, LEO1, LGALS3BP, LGSN, LIMK1, LONRF1, LRRC8D, LRRN1, LRRN2, LY6E, LY6K, MACIR, MARVELD1, METTL1, MEX3D, MGAT3, MLXIP, MMP14, MMP19,
MRPL23, MS4A2, MTCL1, MTHFD2, MTMR12, MTRNR2L6, MTRNR2L8, MUC16, MUCL1, MYCN, MYD88, MYO1G, NACC2, NBPF15, NCF1B, NCR3LG1, NDEL1, NDST1, NFKBID, NIPA2, NLRP2, NOAZFP, NOM1, NOP56, NOTUM,
NPHP3-ACAD11, NTF4, NTRK2, OASL, OBSL1, PADI2, PAQR5, PARP9, PDIA5, PHGDH, PIERCE1, PIGCP1, PIP, PITPNM1, PLAC8, PORCN, PPDPF, PPIF, PPM1H, PPRC1, PRKX, PRXL2C, PTPDC1, PTPRU, PXN,
PYCR1, RAD54L, RARRES1, RELB, RIMKLA, RIOK1, RP11-632K20.2, RP11-763B22.3, RPA1, RPL39L, RPS26, RRP12, RTN4R, RTN4RL2, RUVBL2, S100A14, SCGB2A2, SEPTIN3, SERPINB5, SERPINB7, SERPINE1, SESTD1, SFN, SH3BP5, SH3PXD2B,
SHTN1, SLC12A8, SLC16A1, SLC25A29, SLC35B2, SLC41A3, SLC4A7, SLC6A16, SMG1P5, SOX4, SPAG1, SPHK1, SRF, STAC2, STAT1, TAP1, TCEA1P2, TEAD1, TG, TGM1, THAP3, THBS2, TIMP3, TLE6, TMEM154,
TONSL, TPM1, TRAIP, TREM2, TRIM35, TRIM71, TSKU, TTC3, TTLL12, TUBB2A, TUBB6, TVP23C-CDRT4, UBASH3B, UBXN11, UPK1B, URB1, VPS16, WDR86, ZC3H12A, ZC3HAV1, ZDHHC11, ZDHHC9, ZFPM1, ZNF275, ZNF611

Down-regulated or lower (250):
AC006042.8, AC006133.7, AC011043.1, ACKR1, ACKR3, ACOX3, ACOXL, ACYP1, ADAMTS3, ADIRF, AGER, AHSA2P, AKR1B15, AMZ2P1, ANGPT1, ANK2, ANKRD33, ANO2, ARSA, ARSI, ASB4, ASPHD1, ATP12A, AVIL, AZIN2,
B3GNT2, B3GNT3, BAIAP2, BEST4, BMP5, BMS1P10, BMS1P3, BORCS7, C1GALT1, C1orf56, CADM3, CALHM4, CARD14, CASD1, CCDC169, CCK, CD200R1, CDH4, CETP, CLEC4GP1, CNGA1, COL14A1, COL21A1, COLEC10, CRYBG2,
CRYZL1, CSNK1A1P1, CTC1, DAAM1, DBH, DGKG, DNAAF4, DYNLT2, EFCAB13, ELL3, EMP2, ERMAP, ETFDH, FAM229A, FAM47E, FGD5P1, FGF10, FRS3, FTCD, GABARAPL2, GGTLC2, GJC3, GLRX5, GPATCH1, GPR34,
GPR63, GPR68, GRTP1, GSTZ1, GULP1, H2AC25, H2AC6, H4C15, H4C16, H4C5, HAS3, HAUS7, HFE, HID1, HIGD1B, HMGB1P15, HMGCLL1, HMGN2, HPGDS, HPX, HRH1, HS3ST6, HSD3B2, HSPB8, ICA1,
IGHA2, IKZF2, IL12RB2, IMPA2, ITGA3, ITGBL1, JHY, JRKL, KCNMA1, KLHL33, KRCC1, LEMD1, LINGO1, LMO2, LPAL2, LSS, LYVE1, MAD2L2, MAGEA11, MAGOHB, MAL, MALL, MAP1LC3C, MATN2, MEPE,
MFSD12, MIR1199, MORN3, MRTFB, MUC15, NADK2, NALCN, NBPF3, NCEH1, NCKAP5, NFATC4, NIT1, NME2P1, NR2F1, NSFP1, NUDT2, OARD1, OPRK1, PAAF1, PAK1, PALM3, PANO1, PCBD2, PCDHGA12, PDIK1L,
PDZD4, PGM5, PGRMC2, PIN4, PKNOX2, PLA2G5, PLEKHM1P1, PLPP2, PNMA8B, PNMT, POLR2MP1, POU2AF3, PPOX, PRDM6, PRICKLE1, PRKG1, PRSS16, PRUNE1, PTEN, RALGPS1, RALYL, RAMP3, RFTN2, RIPOR2, RNF11,
RNF224, RP1, RP1-152L7.5, RP11-153I24.5, RP11-166B2.1, RP11-420L9.2, RP11-496H1.1, RP11-64B16.2, RP11-720N19.1, RP11-723O4.6, RPL3L, RRAS2, RSU1, SAMD5, SCN2B, SCNN1B, SERP2, SH3YL1, SLC15A1, SLC16A10, SLC29A3, SLC2A12, SLIT2, SMAD9, SMIM29,
SMUG1, SPATC1L, SPX, SRD5A3, SSBP2, ST18, ST7, STX1B, SULT1A1, SUZ12P1, SYPL2, TADA1, TAPT1, TBX5, THOP1, TICAM2, TIGD7, TLCD5, TMEM60, TMEM74B, TMPRSS13, TMPRSS6, TPRXL, TRIM45, TTBK2,
TTYH1, UQCRB, VASH2, WASH7P, WNT2, ZC2HC1A, ZC2HC1C, ZEB2, ZFYVE21, ZNF140, ZNF182, ZNF234, ZNF302, ZNF354C, ZNF365, ZNF418, ZNF433, ZNF467, ZNF554, ZNF555, ZNF587B, ZNF605, ZNF606, ZNF677, ZNF7

Set: Sequence Preeclampsia Healthy Placentas GSE143953 1
Study: GSE143953
